CRCGN015_MCF10A_48H:L09
Homo sapiens, Harmonizome dataset Carcinogenome Chemical Perturbation Carcinogenicity Signatures

iq 10.65 um perturbation at 48 h in MCF10A (Carcinogenome)

Set type: small molecule perturbation
Association: gene-small molecule perturbation associations by differential expression of gene following small molecule perturbation
Measurement: gene expression by L1000 assay

Increased expression (5):
DYRK3, PACSIN3, SNCA, STK10, NOP16

Decreased expression (13):
HSPA8 LYPLA1 IGFBP7 ALDH7A1 LYPLA1-TCEA1 MRPL15 ATP6V1H PLK2 KRT7 RB1CC1 COMP TSG101 PDLIM1
